Organism: Homo sapiens
Source: Enrichr library L1000 Kinase and GPCR Perturbations
Set type: genes differentially expressed after knockdown, knockout, mutation or overexpression of the named gene
Resource: https://clue.io/

Up-regulated or higher (300):
CSF2 MAST2 PRPS1L1 BTNL2 ZER1 MASP1 MLNR ARHGEF26 LOC51145 ADCY10 GCM1 LMAN1L MTMR8 SPIN2A ZNF212 MT4 RSPH6A OTUB1 TBC1D1 PVT1 AGTR2 BEST1 PSG1 E2F4 KCNMB3
LOC100287387 RIPPLY3 ADAMTS12 WASF3 ENTREP2 SPAM1 MIER2 SIGLEC8 IFNA10 TMEM8B LAMA3 COX10 PSG2 C13ORF41 HTR4 GRM7 CAMK2A THAP4 NPHP1 PMS2P4 KLHL4 OR3A1 GPR45 CAPN10 GRIA4
RNF146 ZNF132 CCT8L2 RARB KIR2DL2 ZNF154 CDH9 BTRC SP2 RASGRP2 FETUB KDM5B TRIM10 USPL1 RAD52 KIAA1654 KCNJ10 GATA2 GPR21 ADAM30 OR1E1 GAS8-AS1 BPESC1 NSUN7 NT5DC3
HTR1A B3GALT5 SETDB1 RANBP3 GOLGA8G CNOT4 PLA2R1 HLA-DOA RGS6 OPRK1 WDR33 BARX1 OR7C2 KCNJ9 PSG3 RNF123 EIF2B4 SLC11A2 ID2B CMA1 BRD7P3 GRM5 ARHGEF15 OR7E24 DMRT1
KIAA0753 GAD2 USP49 ATPAF2 PKDREJ AGPAT4 LCAT PSMF1 CNKSR2 ZNF358 TEX41 OPRD1 DAXX MLL4 HTR1E OPRM1 NHERF4 HMGXB3 ASMT PHLPP2 EXTL1 FGFR4 RRN3P1 SSX7 RELA
DNAJC4 SLC12A4 PHF24 MOGAT2 EFCAB6 DRICH1 FNDC8 ABCB9 MED25 TRPV5 DENND6B LCOR HPCAL4 NOC4L FSCN3 CDKL5 SHCBP1L AMBRA1 MGAT3 GP5 TMOD2 FLJ11292 CHRNA1 GFM1 ZZEF1
GRIP1 LAMB4 OR7A10 BMP8A TECTA COL11A2 PRR14L DCLK2 MYCT1 ELL HTT ABCD2 HERC2P3 GTPBP10 GRIN2B DNAH2 TCL6 NALF2 CTC1 FZD9 CYP2U1 KLHL18 MED27 PRKG1 CACFD1
EPS15L1 OR11A1 KDM8 ZNF335 RANBP17 EPM2A SCN8A CERS6 CACNA1E OR3A2 MAPRE3 HECW1 SCIN INKA2 DPF2 CEACAM4 WIPI2 FKBP6 ZNF343 RPS3 CTAGE11P GPR22 CYP2B6 PDC ZNF79
CLSPN GPR161 SDK2 ZNF362 CRX MAPK11 ERC1 ARSF TAAR2 ARFRP1 STAU1 NOCT MAPRE2 GUCY1A2 MAP2K4 PAK6 H4C1 KIF25-AS1 SCN2B SLC5A4 UNC5C PRKCE PYGO1 CDKN2A CRTC1
MAGEB3 RRH PKN2 JAK3 H3C12 NEUROG3 FAM222B MYOG SPTBN5 EMX1 TAAR3P ROBO4 KDM4A ADAMTSL4 IL5RA WWP2 TRGV5 ARHGEF7 CCDC71 CYP2C19 RLBP1 GRM1 MGAT5 ZNF235 LATS1
LOC100130354 KAT6A GPR12 KIR2DS4 PIWIL1 TBXA2R IMPG1 BOK OR7E87P SLC2A4 HRH2 GPHN R3HDM4 LRRC3 KLF17P1 ZFAND3 SSTR3 HPS1 MTERF4 GPATCH4 RPS6KB2 CRIP1 NCOA6 FOXD2 USP12
LINC00474 F2RL3 ULBP1 CCL7 OR2F1 GJB4 IL25 TBX4 RPS6KA6 NKIRAS2 LOC79015 AKAP5 OR2B2 ST8SIA2 DRD3 DIAPH2-AS1 RBPJL DLG2 CYLC1 DIPK2B KCNA2 GK2 PCDH11Y GRAP PTGDR2

Down-regulated or lower (300):
CEMP1, CUL5, LRP2BP, DBR1, SERGEF, LMTK2, PRDM8, BTN3A1, NCKIPSD, RPAP3, FGF8, RBBP9, RPS18, AKR1A1, RRAGA, BUB1, TUBGCP5, FAM204A, PTCH2, MAGEA11, AZGP1P1, ICMT, ARL1, ULK4, LRP8,
NAGA, SCNN1D, CPSF6, SDHB, EEF1G, KLHL36, ARB2A, RPL7, POU3F1, C17orf75, RPS29, LANCL2, PMCHL1, PPP2R1B, TFAP4, SNAPC3, ANKMY1, RNF5, DPPA4, SAGE1, PIGO, CRYBA1, PRMT7, HAUS4, RPL19,
P2RX2, PDSS2, KCNC3, PPIP5K1, FOXE3, PIN1P1, ARNT, ASTN2, LOC100507164, NDUFAF1, SMC2, ZNF484, KNOP1, MYT1, TMEM70, DTWD1, SLC6A6, FAM182B, HMGXB4, HFE, CBY1, NADK, SKIC3, OR10C1, PCDHA2,
ABCC8, ECT2, RPS12, PEX13, OR2B6, PCMT1, CCDC40, RPS23, RPS27, CHAF1A, AGO1, CCT8, CDX4, HACL2, GADD45GIP1, FAM50B, LOC100287590, SLC30A5, SFI1, LOC100507619, VIPR2, ARHGAP11A, HUS1, DNMT1, S100A13,
TMT1A, CCHCR1, RFWD3, MAGEC2, INSL6, OCEL1, FAM66D, RPL30, SDHAF1, ETAA1, STAG2, ZNF692, NAPG, KAT8, YIPF2, KRT37, PKNOX1, AMELY, RPS4X, NAA11, PHF2, ARHGEF12, MFN1, NRDC, MRPL39,
CRACDL, ZNF208, TRAFD1, POLG, CNGB3, IQGAP1, RPL39, VPS13D, SEC22A, CEP76, AGFG2, ARR3, MTNR1B, GALR1, TEX13A, FGF21, LOC441204, POLDIP3, PAX3, CDK2, CELSR3, CLASP2, TRIM17, C1GALT1C1, HTR6,
RPSA, APC2, API5, FRMPD1, B4GALT7, AIMP1, SHH, LLPH, RPL37, ATP8A2, GAN, ENOSF1, STX17, DDRGK1, CLCC1, PTK2B, JRK, PEX3, NMI, GRIK1, YY2, PADI4, RPL32, SCAPER, H4C13,
TTC1, CHRNA4, PRMT2, LCMT2, XCR1, ELP4, GPR25, CDC37L1, ADRA1B, APEX2, RDH8, VPS53, NDUFB7, DSCC1, PDE11A, RPL21, BRD8, GOLGA2P5, IKZF4, SMARCA2, RPS13, RPL41, CTNNAL1, THTPA, BMERB1,
SMC3, RPS24, VIM, WDR5B, OTUD7B, ZBTB3, IFT25, MTHFR, PDE3A, MAP4K1, FAM90A1, ATXN3, PRDM9, ZCCHC4, HOXD9, PIK3CG, PAFAH1B2, HOXA6, GLE1, MKRN7P, DDO, PHF1, ZNF639, POP5, BCL2L13,
UCHL5, GUCA1A, SLC5A5, OPRL1, EPB41L4A-DT, DGKE, BBS9, ZNF440, CEP152, PARG, KDSR, TNFRSF21, FARS2, ABCB11, TP53BP1, HCN2, MSH3, TBR1, EEF1A1, NUDC, KCNC2, CCDC33, PAGE1, CETN3, PRRG4,
NECTIN1, PREPL, TRIP11, PCDHB1, ANO2, AHCYL1, RPS6, LIN7C, LGALS13, ESRRB, ARMCX4, L2HGDH, DLAT, RAB27A, UTF1, NNT, TMEM184C, BPNT1, IFI35, STX11, COA1, OPA3, ZNF174, PDK3, HES2,
RPA1, DBF4B, ECH1, PSME2, HDAC6, PDCL, SIRT5, RANBP6, SLC66A3, HDAC5, RFC1, NOP14-AS1, MCM4, RPLP0, PPP2R5A, TRIM29, ALK, ADAMTS20, MKRN3, LHX5, BCAS2, KIAA0586, ERMP1, SRR, S100A5

Set: CLK4 knockdown 96h A375
